CPC006 NCIH1836 6H-ku 0060648 trihydrochloride-10.0
Homo sapiens, Enrichr library LINCS L1000 Chem Pert

Set type: genes differentially expressed after treatment with a drug or compound
Resource: https://clue.io/

Up-regulated or higher (91):
- MAP2K2 (mitogen-activated protein kinase kinase 2)
- HOMER2 (homer scaffold protein 2)
- ZNF33B (zinc finger protein 33B)
- EDEM2 (ER degradation enhancing alpha-mannosidase like protein 2)
- EPHA3 (EPH receptor A3)
- ZNHIT2 (zinc finger HIT-type containing 2)
- PKP3 (plakophilin 3)
- ATOSB (atos homolog B)
- FAM234B (family with sequence similarity 234 member B)
- GABRP (gamma-aminobutyric acid type A receptor subunit pi)
- CAPN10 (calpain 10)
- EPOR (erythropoietin receptor)
- ZRSR2 (zinc finger CCCH-type, RNA binding motif and serine/arginine rich 2)
- ASRGL1 (asparaginase and isoaspartyl peptidase 1)
- IL6ST (interleukin 6 cytokine family signal transducer)
- MTMR7 (myotubularin related protein 7)
- ZNF783 (zinc finger protein 783)
- SHTN1 (shootin 1)
- NR1H2 (nuclear receptor subfamily 1 group H member 2)
- ALG12 (ALG12 alpha-1,6-mannosyltransferase)
- LHCGR (luteinizing hormone/choriogonadotropin receptor)
- P4HA2 (prolyl 4-hydroxylase subunit alpha 2)
- TCF12 (transcription factor 12)
- NCR3 (natural cytotoxicity triggering receptor 3)
- MEIS3P1 (Meis homeobox 3 pseudogene 1)
- HMOX2 (heme oxygenase 2)
- DTL (denticleless E3 ubiquitin protein ligase adapter)
- ARID5B (AT-rich interaction domain 5B)
- EMG1 (EMG1 N1-specific pseudouridine methyltransferase)
- GNAQ (G protein subunit alpha q)
- COPZ2 (coat protein complex I subunit zeta 2)
- XPNPEP1 (X-prolyl aminopeptidase 1)
- CCND2 (cyclin D2)
- MT1G (metallothionein 1G)
- CCDC22 (CCC complex scaffolding subunit CCDC22)
- RETREG2 (reticulophagy regulator family member 2)
- CCL25 (C-C motif chemokine ligand 25)
- TCP11L1 (t-complex 11 like 1)
- KCNQ1 (potassium voltage-gated channel subfamily Q member 1)
- ZNHIT1 (zinc finger HIT-type containing 1)
- NSG2 (neuronal vesicle trafficking associated 2)
- IL22RA1 (interleukin 22 receptor subunit alpha 1)
- PPOX (protoporphyrinogen oxidase)
- NBR1 (NBR1 autophagy cargo receptor)
- PPIA (peptidylprolyl isomerase A)
- CALU (calumenin)
- DDB2 (damage specific DNA binding protein 2)
- SKP1 (S-phase kinase associated protein 1)
- HNRNPA3 (heterogeneous nuclear ribonucleoprotein A3)
- EIF2B3 (eukaryotic translation initiation factor 2B subunit gamma)
- VAPB (VAMP associated protein B and C)
- CENPN (centromere protein N)
- PRDX3 (peroxiredoxin 3)
- C5 (complement C5)
- CYP3A43 (cytochrome P450 family 3 subfamily A member 43)
- C2CD5 (C2 calcium dependent domain containing 5)
- JUN (Jun proto-oncogene, AP-1 transcription factor subunit)
- LILRB3 (leukocyte immunoglobulin like receptor B3)
- PPFIBP2 (PPFIB scaffold protein 2)
- SKIC2 (SKI2 subunit of superkiller complex)
- DBH (dopamine beta-hydroxylase)
- ATAD2 (ATPase family AAA domain containing 2)
- APOE (apolipoprotein E)
- BRD3OS (BRD3 opposite strand)
- GCLC (glutamate-cysteine ligase catalytic subunit)
- ATXN10 (ataxin 10)
- UBQLN2 (ubiquilin 2)
- XK (X-linked Kx blood group antigen, Kell and VPS13A binding protein)
- CREBBP (CREB binding lysine acetyltransferase)
- NOX4 (NADPH oxidase 4)
- SORBS3 (sorbin and SH3 domain containing 3)
- KIF15 (kinesin family member 15)
- HIGD1B (HIG1 hypoxia inducible domain family member 1B)
- ARSD (arylsulfatase D)
- PDE4DIP (phosphodiesterase 4D interacting protein)
- TANC2 (tetratricopeptide repeat, ankyrin repeat and coiled-coil containing 2)
- ZPBP (zona pellucida binding protein)
- EI24 (EI24 autophagy associated transmembrane protein)
- OSM (oncostatin M)
- MRM1 (mitochondrial rRNA methyltransferase 1)
- PRPF18 (pre-mRNA processing factor 18)
- DPF2 (double PHD fingers 2)
- MELK (maternal embryonic leucine zipper kinase)
- AKAP13 (A-kinase anchoring protein 13)
- GRID2 (glutamate ionotropic receptor delta type subunit 2)
- CAMK2B (calcium/calmodulin dependent protein kinase II beta)
- CYP2W1 (cytochrome P450 family 2 subfamily W member 1)
- INHBE (inhibin subunit beta E)
- MPC2 (mitochondrial pyruvate carrier 2)
- CFAP298 (cilia and flagella associated protein 298)
- SMC1A (structural maintenance of chromosomes 1A)

Down-regulated or lower (103):
IRF5 GPX2 CDKN1A TOP2A CCND3 ELF5 MYBL2 C2CD2 GFI1B RREB1 AHNAK PLEKHH3 GAS2 CDKN2A AJAP1 MTCL1 GNAS FBLN2 GDF3 CCL19 GNPDA1 RPL18 DAXX CDKN1C CBLB
CDT1 EML3 LCK IDUA AFF1 NPR2 IL1R1 ATP6V1D ATRX IGHM ASB8 DMAC2L CCDC25 SLC38A6 ASXL2 CASP3 MYL9 DNAI2 DRD1 EBAG9 PLXNA1 RAB21 NUDT21 SLC3A2 SIKE1
BRF2 ADCK2 ARIH2 GNL3L OGT HOXA11 EPS8L2 CRB1 SSTR3 TMA16 ARID1A ACSF2 ASB1 COLGALT2 IL21R YRDC ABHD2 EHMT1 GORASP2 FCMR HNRNPH2 TIMM17B PRL RBM23 DPY19L2P2
G6PC2 DRAM1 CAPZA2 NPAS2 CDK16 GGA1 MYO1F KIF14 RECK APOBEC3G IARS2 AXIN1 DDX5 LCMT2 DNASE1L1 GABRR2 ARPC5 GAPDH BCR OR10J1 ESRRA CCL5 BGN CENPC EPS8L1
PKLR AP1M2 CYLC1
